BRD-K42918627_GSK-2126458_LNCAP_24_h_3.33_um
Homo sapiens, Harmonizome dataset LINCS L1000 CMAP Signatures of Differentially Expressed Genes for Small Molecules

Set type: small molecule perturbation
Association: gene-small molecule associations by differential expression of gene following small molecule perturbation
Measurement: gene expression by L1000 assay

Increased expression (132):
1060P11.3, A2M, ABCC4, ADAMTS5, ALDH5A1, AMACR, ATMIN, AZU1, BHLHE41, CD55, CD74, CDK19, CFB, CHI3L1, CHN1, CLC, CST1, CTSA, DUSP4, DUSP6, EGR1, ENPP2, ENTREP1, ERBB3, FARP1,
FAXDC2, FGFR1, FXR1, FZD5, FZD7, GABARAPL1, GHR, GOLGA8A, GOLGA8B, GOLGA8H, GPNMB, GRB7, GREB1, H2AC6, H2BC5, HBP1, HLA-B, HLA-C, HP, HSD17B11, HSD17B6, ID4, IDS, IFITM1, IGFBP3,
IL1R1, IRS1, IRS2, ITPR2, KIZ, LAMP2, LGALS1, LGALS3, LGALS8, LOC100505650, LYN, MAFF, MAN1A1, MME, MMP1, MMP13, MS4A3, MSMB, MT1E, MT1F, MT1G, MT1H, MT1HL1, MT1M, MT1X,
NINJ2, NPIPB3, OPN3, OSBPL10, PCBP2, PCMTD2, PDGFD, PEG10, PLEKHA5, PRG2, PRSS21, PTEN, PTN, QPCT, RB1CC1, RETREG2, RGCC, RPL31, S100A13, SAT1, SCGB1D2, SCGB2A2, SEMA6A, SEPTIN4, SGK1,
SKAP2, SLC14A1, SMYD2, SNAP23, SOCS2, SOD2, SPATA20, SPRED2, SSPN, STON1, SWAP70, SYT17, TAOK3, TFAP2C, TIMP1, TIMP3, TLE1, TMT1A, TNFRSF21, TOMM20, TPP1, TSPAN12, VAMP1, WASHC4, WDR45,
WT1, XIST, YBX3, YPEL5, ZBTB16, ZMYND8, ZNF277

Decreased expression (119):
AK1, AK4, ANXA6, APOBEC3B, ARF4, ASNS, BCL11B, BIRC5, BRCA1, CCL19, CCNA2, CCNB2, CCND1, CDC20, CDC25A, CDC42, CDC6, CDCA4, CDK1, CDKN3, CENPA, CENPF, CENPM, CENPU, CEP55,
CHEK2, CKAP4, CKS1B, CKS2, DCTPP1, DDIT4, DDX3Y, DLGAP5, DTL, EBP, EFEMP1, EIF4E, EIF4EBP1, ELOVL6, EZH2, FANCI, FEN1, FGFBP1, GBP1, GCH1, GINS1, GINS2, GPX2, H2AX, H4C3,
HLTF, HMGB2, HMMR, IARS1, ID1, IDH2, IDI1, JPT1, KIF18B, KIF20A, LAGE3, LMNB1, LPL, LRRC59, LSM4, MAD2L1, MALL, MCM10, MCM3, ME1, MELK, MGP, MLF1, MYCBP, NELL2,
NFIB, ODC1, PARP2, PBK, PCK2, PCLAF, PCNA, PHGDH, PIMREG, PIN1, PLAC8, PLK1, PNP, POLE2, PRC1, PSAT1, PTP4A1, PTTG1, PYCR1, RFC3, RFC4, RNASEH2A, RPA3, RPL39L, RRM2,
SHCBP1, SNAP25, STMN1, SUV39H1, TACC3, TK1, TMPO, TOP2A, TPX2, TRIP13, TSPAN13, TUBB, TUBG1, TYMS, UBE2C, UBE2S, VRK1, ZWILCH, ZWINT
